# Quantitative Stimulated Sting Ligands GSE104725 2

Organism: Mus musculus
Source: Enrichr library RNAseq Automatic GEO Signatures Mouse
Set type: genes differentially expressed between conditions of a GEO RNA-seq study

Up-regulated or higher (250):
Aacs, Acaca, Adsl, Ahsa1, Ak2, Akap1, Aldh18a1, Anp32b, Aprt, Atf6, Atp5f1b, Atp5mc1, Banf1, Bcl2l1, Bhlhe40, Bzw2, C1qbp, Cacybp, Cad, Canx, Cars1, Cct2, Cct4, Cct5, Cct7,
Cct8, Cd200, Cd44, Cdc34, Cdca7, Cdk4, Cdk6, Cdkn1a, Chlsn, Chsy1, Cinp, Clic4, Cse1l, Ctsz, Cyp51, Dctd, Ddb1, Ddx1, Ddx39a, Dennd5a, Dis3, Drg2, Dusp4, Ecd, Eea1,
Eftud2, Eif1ax, Eif2s3x, Eif3l, Eif4h, Eif5a, Eprs1, Erh, Erhrt-ps, Exosc2, Fabp5, Fam162a, Fam185a, Fam98b, Far1, Farsb, Fkbp1a, Fkbp4, Fsaf1, Gar1, Gars1, Gart, Gfm1, Ghitm, Glrx3,
Gm13461, Gmps, Gspt1, Hars1, Hat1, Hdgf, Hdlbp, Hirip3, Hk2, Hmga1, Hmgcr, Hnrnpa1, Hnrnpa2b1, Hnrnpab, Hsp90aa1, Hsp90ab1, Hspa9, Hspd1, Hspe1, Iars1, Idh3a, Idi1, Il2ra, Ilf2, Impdh2,
Insig1, Ipo11, Ipo5, Ipo7, Itgb1, Jpt2, Kars1, Khsrp, Kpna3, Kpnb1, L2hgdh, Lad1, Litaf, Lonp1, Lrrc59, Lyar, Lzic, Map3k8, Metap2, Mif, Mogs, Mrpl12, Mrpl20, Mrps7, Mthfd1,
Mthfd2, Mtrex, Nampt, Ndc1, Nefh, Nhp2, Nme1, Nme2, Npm1, Nucleolin, Nudc, Nup160, Nup205, Nup43, Nutf2-ps1, Orc2, Otud6b, Pa2g4, Pabpc4, Pdap1, Pdcd1lg2, Pdia6, Pebp1, Pfas, Pgam1,
Phb1, Phf10, Plagl2, Pmpca, Pold2, Pomp, Pop1, Ppa1, Ppat, Ppid, Ppp5c, Prdx1, Prelid3b, Prep, Prmt1, Prmt5, Prmt7, Prpf31, Psat1, Psma5, Psmb2, Psmb7, Psmd1, Psmd12, Psmd7,
Pspc1, Ptma, Lars1, Rad23b, Ran, Ranbp1, Rangap1, Rangrf, Rbbp7, Rbbp8, Rbmxl1, Rcc1, Rilpl2, Rnps1, Rpl7l1, Rpn1, Rps27l, Ruvbl1, Ruvbl2, Seh1l, Septin11, Septin2, Serpinb9, Set, Shmt2,
Slc25a1, Slc25a5, Slc31a1, Smarca5, Smarcc1, Sms, Sms-ps, Snrpa, Snrpa1, Snrpd1, Snx5, Snx9, Sqle, Srm, Srsf1, Stoml2, Supt16, Suz12, Tcp1, Tdg, Tfrc, Thop1, Timcc, Timm50, Timm8a1,
Tkt, Tmem97, Tnfrsf18, Tnfrsf4, Tnfsf8, Tnpo1, Tpst1, Trap1, Trim37, Tufm, Txnl1, Ubap2, Ube2n, Umps, Ung, Usp14, Usp39, Utp14b, Vcp, Xpo5, Yars1, Ybx1, Zdhhc6, Zfp106, Zwint

Down-regulated or lower (249):
Ptpn18, Apol7e, Gvin1, Tent5c, Ddx60, Hsd17b8, Zfp36l2, Kcnh3, Tecpr1, Tmc8, Shisa5, Sap25, Ntrk3, Gimap9, Acss1, Ifi206, Txnip, Rnf167, Zrsr2-ps1, Pdlim4, Fry, Tmem71, Dtx1, Tspan14, Calcoco1,
Sit1, Ppm1j, Socs3, Lats2, Sorcs2, Sgms1, Arid4a, Art2b, Als2cl, Foxo1, Klf3, Cited2, Fxyd5, Rigi, Ass1, Sesn1, Nacc2, Zfp945, Trib2, Mturn, Scg5, Ccm2, Skap1, Sell, Cox7a2l,
Flna, Tcp11l2, Arhgap4, Cacnb1, Foxj2, Rasgrp2, Gsn, Vamp1, Ets1, Kif21b, Atp1b1, Clec2i, Pink1, Esyt2, Hsdl1, Smpdl3a, Frat1, Gvin4, Klhdc1, Ifi27l2a, Cxcr4, Ypel3, Plekhg2, Tec, Limd2,
Ifi203, Lrrc8a, Bambi-ps1, Scml4, Txk, Mtss1, Tmc6, S1pr4, Cyp2s1, Lrrc75b, AC109138.1, Usp18, Pik3ip1, Mex3b, Gprc5b, Acp5, Pea15a, Ms4a4b, Abtb1, Xaf1, Crebl2, Cd3d, Ranbp10, Add3, Cd55,
Arhgef1, Cd37, Hbp1, Slc9a9, Crlf3, Atp1b3, Plcb2, Tnfaip8l2, Slc49a4, Nlrc3, Ptpre, Arhgap15, Slfn8, Cd247, Pecam1, Pmel, Carns1, Sfxn3, Ski, Arhgap45, Rgmb, Rab37, Il6ra, Plec, Rnaset2b,
Card6, Dgka, Ppdpf, Pbxip1, Bcl9l, Hspa1a, Ifit3, Ksr2, Itga4, Cd1d1, Zbp1, Saraf, Leprotl1, Abcg1, Fos, Abca1, Ramp1, Cdkn1b, Tspan9, Abca7, Crip1, Tmx4, Eeig1, Alkbh4, Dhx58,
Padi2, Filip1l, H2-T22, Adamts10, Cyth4, Rflnb, Lpar6, Ripor2, H2-T10, Rapgef4, Chd2, Rassf3, Parp4, Gpsm3, Klhl6, Klf13, Slc12a7, H2-K2, Sun2, Uvssa, Tdrp, Klhl24, Klf4, Tap2, 9930111J21Rik2,
Camk2b, Izumo4, Rhoh, Uba7, Arhgef18, Trim12a, Arl4c, Ggt5, Cacna2d4, Znrf1, Mctp2, Hspa1b, Slc12a6, Fgd3, Igsf23, Adgre5, Dennd1c, Trbc2, Fam193b, Mbd6, Pnrc1, Calhm6, Cd7, Tspan32, Kmt2c,
Ifi209, Ifi208, Tob1, Oas2, Crebrf, Fez2, Smim14, Cdc42se1, Snrk, Dnah8, Gucd1, Rgl2, Cd3g, Gbp8, Otulinl, Phf1, Selenop, Acp3, Gpr146, Ampd1, Ctse, Hvcn1, Armc7, Lgals8, Vipr1,
Fosb, Zc3h6, Timp2, Kctd2, Ppp1r9b, Jak1, Tle4, Ctso, Il18r1, Tsc22d3, Acap1, Trim5, Atp6v1d, Pip5k1c, Tmem63a, Mxd4, Jun, Stk38, Madd, Ms4a6b, Tmsb10, Ifit1bl1, Jakmip1, Fmo5

Study: GSE104725
